Organism: Homo sapiens
Source: Enrichr library RummaGEO DrugPerturbations 2025
Set type: genes differentially expressed after treatment with a drug or compound
Resource: https://rummageo.com/

Up-regulated or higher (1478):
CCDC188, LRATD2, BUB1B-PAK6, LGMN, BNC1, LATS2, TNFRSF11B, TNFSF4, FKBP11, TEF, TRPM4, FAM20A, EXD3, ADGRG1, ANKRD50, CNTNAP3B, MOB3C, PPP1R14A, KCNH8, ERN1, PSG8, PDCD1LG2, EMILIN3, SMYD3, VPREB3,
PRKCE, AHNAK2, HVCN1, PANX2, ZNF665, LYST, ABCC3, SDCBP2, PXDC1, GOLGA3, ATM, MAP1LC3B, PABPC1, CD93, TIPE3, SIL1, ZMAT3, PTGER3, SEMA3F, ABLIM3, MXD1, HSPG2, MAP4K4, SUSD6, LTBP3,
GOLGA8N, RRAGD, SLC16A12, IGFBP3, C22orf23, ARPC4-TTLL3, ITFG1, CAMK2B, PRCD, KLF11, GABARAPL1, GALNT5, FAM24B, MROH1, BCL11B, PTPRF, FKBP10, PFKP, CA4, CPNE7, DNASE2B, ITPRIPL2, ORAI3, KLHDC2, NSMF,
NYNRIN, BID, EIF4A2, TFPI2, DENND4C, NBPF10, ADAMTS1, CERS4, DYNLT2B, TBC1D2B, ZNF740, SQLE, GFOD1, CRY1, OSBP, MYRF, AKT3, MMP1, METTL25B, PHF10, HLA-E, CMIP, RBL2, IGFBP4, TOLLIP,
AKR1C1, CDK5RAP3, CDR2, ERRFI1, VMP1, DRAM2, HERC3, RAG1, SLC25A29, TARBP1, ZSCAN18, TMEM231, COL8A2, PITPNA, NCOA3, SERTAD2, PTPRM, RUNX3, SLC22A17, OGT, IFFO2, MXD4, ASPHD1, ERLN, LONRF3,
MACROD1, LEPROT, PDE4A, CYP27A1, FHIP2B, MSMO1, OVGP1, SNRK, ADARB1, P3H4, CD47, ULK2, STK17A, SMAD4, STXBP5, NAV2, SSPN, BHLHE41, LARS1, INPP5D, CDPF1, IDS, PLOD1, PNISR, NPRL3,
RHCE, TUT7, AOX1, TRPC6, SLC30A4, TGM2, HIPK3, SBF2, EMC2, HMOX1, NPTX1, PSTPIP2, LARP1B, PTGIR, BAZ2A, USP25, ATXN2, PTPN7, CTC1, VPS39, CLU, TCEA3, UGDH, SRGAP1, ZBTB18,
MOSPD2, POMGNT1, FMNL1, DSE, YY1, ATF6, BMAL2, APCDD1L, ATXN1, ACY1, GCLM, ACD, GOLGA2, ZER1, SSH1, AKAP8L, TNFAIP3, ADCY6, SPTLC2, CRTC1, SLC1A1, SPATA18, RSRP1, PHF8, F11R,
NID1, COPS3, PLSCR4, KRT8, HTRA3, LINGO3, HBEGF, DCAF17, PRDX1, CYP51A1, BET1L, NSUN7, LRRK1, LCN6, DYM, SNX19, C1orf115, GSTM2, SLC29A2, CCDC122, KMT2B, PPP1R13L, SNAPC3, PRKCH, ITGA5,
TMEM184B, FAM167A, ABHD14B, LLGL1, TBXAS1, ECPAS, CARD11, MCRIP2, BMX, CRAT, GLG1, MBOAT7, IL1B, CBFA2T2, TUB, RARB, PTGDR, ROBO2, BCL2L1, ABI3BP, SPEG, CTSB, GOLGB1, ZFP92, KIF1C,
INTS6, MARCHF6, ARIH1, MTR, VKORC1, STAT5A, EPGN, C2CD2, CDCP1, APBA1, ZSCAN30, PHYKPL, GTPBP1, CCDC9B, PKHD1L1, TAGLN, DEAF1, PGM2, ZNRF1, MBLAC2, DYNLT1, IFT140, RAB5B, TRNP1, DEGS1,
PLXNA2, MAFK, PATJ, SLC7A2, DCAF10, OSBP2, SLC12A4, HOOK2, SEZ6L2, QRICH2, SLC4A7, PYCR1, OTOA, PDIA5, ARSD, SMURF2, INTS10, PPP2R5A, CNOT1, RGL2, PISD, MYO1D, REEP3, HIF1A, MAP4K5,
CRADD, COL4A2, KIFC2, OCEL1, SLC12A6, OSGIN1, PARVB, CREBRF, ATRN, SRXN1, PAPSS2, LACC1, AKR1A1, DUSP4, CAMKK2, TXNRD1, ABHD4, FBXO28, NR1H2, PIGL, EBF4, SLITRK4, NMT2, SLC25A16, LEMD2,
DMXL2, FGFR1OP2, GSDMB, PPM1J, PINK1, SPATS2, ASAP2, RMND5A, ZNF529, GK5, IL27RA, EFCAB13, KCNAB2, MAFG, CCND2, GLS2, TMEM50B, ACTA2, ADAMTSL4, LAMA4, RAB3GAP2, C20orf202, CCNI, ST3GAL6, TNFRSF10B,
ANGEL1, SYT15B, ERCC2, ECH1, SPHK1, TMEM167B, CA8, ESYT2, TIMP1, BHLHE40, SLC9B2, MMP12, CACNG8, TIPE2, MID2, RABGAP1L, RALGDS, HECTD4, LAMA5, PER3, VWF, NCEH1, ASB1, B4GAT1, LPP,
TMCO6, TMOD2, USP49, CD7, TAPBP, KIF16B, HES5, RAB11FIP1, ARHGEF10, FKBP9, FLT1, DNHD1, BCKDHA, ZFP36L1, RPS6KL1, FBXL8, SLC48A1, NLRP4, FLNB, CALN1, RAI14, ALPK3, KIAA1614, DNAJB4, HCN2,
CLIP1, MGAT4A, SLC38A1, SLC25A28, SULT1B1, PPARA, ZNF106, SUSD2, POFUT2, NBR1, HMG20A, DUSP5, LAMC2, SHANK2, COL4A6, CNTN3, LPIN2, CFLAR, UBE2H, CLEC11A, SHISA2, DOP1B, SPRY4, NAP1L1, GBA2,
GOLGA8A, TBC1D20, CSRP1, CRACDL, SPIRE1, PDLIM1, LRP10, ITGB4, ARHGEF28, CNTN4, KDELR2, RHBDF2, RB1CC1, PAMR1, SCARF1, EPHX1, CMAS, STON1, LIMS2, PKN1, VEGFA, RASA4, PRG2, ZAP70, USPL1,
SCARB1, B4GALT5, LNPEP, TTLL1, XPNPEP3, FSTL3, SEL1L3, OAF, SERPINB9, NHSL2, TTC3, YPEL5, MAN2A2, FAM219B, ARRDC4, PCSK4, GABBR2, UGT2A1, ARSJ, PLEKHN1, CALCOCO1, PAQR5, THBS2, ZNF699, FAM234A,
TALDO1, OXSM, GPR150, ARFGEF3, THAP2, MIEN1, SHC3, APBB2, TGFB2, RILPL1, C9orf72, SREBF2, TMEM106A, AKR1B10, CD9, PDXK, GRN, ACSS2, TMEM171, DBNDD2, PPM1F, MIGA1, METRNL, RCN3, CALU,
TNFRSF10D, P3H2, MGP, RSF1, SLC16A4, ZNF692, RGMB, LRP8, EXOC8, HPCAL1, LNX1, NIPAL1, FAM8A1, NBAS, DDHD2, QSOX1, METTL5, MGST1, HERC1, GFPT1, ADAMTS7, FBN2, UVRAG, SPOCK1, TINAGL1,
TANC2, JARID2, SMIM14, NQO1, SLC9D1, TMEM267, RHOQ, COL6A3, F2RL2, SUSD3, VAMP2, HTR1D, ZNF121, LAMB1, CPNE3, SH3BP5, TIPARP, UBR4, SUCLG2, BTN3A2, SRC, SLC16A3, EPS15, SLC45A1, AMFR,
NOTCH3, GSR, CYP1B1, TM4SF1, RELN, CPM, KLHL5, ARHGAP29, HSD11B1L, NDUFB4, ITPR1, SLC15A4, DDIT4, SLC47A1, SERINC3, EVC, NTN4, CCDC169, ARAP3, HCLS1, AK4, OCRL, TBC1D8B, CLMN, SH3BGRL2,
GRAMD1C, CD274, PRR14L, ACVRL1, MFSD12, C1D, SAXO4, ABCB6, EZH1, PRXL2A, CRIM1, CCL5, LIMA1, SPICE1, PNPLA1, KHNYN, BGN, NIPAL3, SEMA4C, USO1, STC1, PHKA1, SSH3, KRTAP1-5, ESM1,
RLF, SLC6A13, CD68, MOK, AHCYL1, SEC22B, PACS2, SLC6A6, ZNF354A, STX3, CCPG1, EDNRB, KDM4B, ULK1, PIR, FAM43B, MT1A, PLD3, BTBD2, KIAA0232, PTCHD4, PDK3, TNFRSF6B, VSIG1, COL4A1,
EDIL3, ZDHHC9, MEGF6, FNBP4, TAF1D, CDYL2, MPZL2, NHERF2, LCP2, NABP1, SRSF5, CD82, STRIP2, AGO3, ZBTB41, PXMP2, NOL4L, BRWD1, RRAD, MIA3, MAFB, TLE2, ZBTB26, CXCL8, EFL1,
OS9, FAM3A, FAM20C, CCL14, TRPC1, TECPR2, TSPAN31, SMOC1, CDHR1, HSD3B7, TXNDC15, DMPK, DIP2C, MYCT1, TXNIP, RFX8, ECI2, SULF1, MMP23B, RNASET2, MAFF, LIMD1, EFEMP2, KDM5B, CD46,
ANK3, MYEF2, WDFY2, LMF1, ERC2, MAST2, PRKAG2, TRIM37, TTLL11, SLC14A1, KRTAP4-8, RASAL2, NOMO2, EPG5, CCND1, HSD11B1, NAA80, CHPF2, EFEMP1, KSR2, FBLN7, PTP4A3, PITPNM3, SLC10A3, TENT2,
TFEC, ERCC6, NUFIP2, HIF3A, HOXB5, HIP1, SEC24D, RUSC2, LAMC1, RBMS2, CUL4B, SERPINB1, POLG2, RAD50, MYC, PNMA2, DENND5B, HSP90B1, RPS27L, MYO9A, FERMT3, RBMS3, CHST2, CCDC50, RDH10,
ZXDC, CGNL1, SCG5, SNX25, KCNG2, TTC17, UNKL, CCDC146, NPC1, POLGARF, CRTC3, SCN1B, BBS2, UAP1, PDPK1, ATP11A, LMAN1, USP48, PER1, C8orf44-SGK3, PCGF3, CYTL1, AGPAT3, NAAA, FMOD,
OPLAH, IGF2BP2, AHI1, GOLM2, NR1D2, FEZ2, C6orf89, MAN2A1, GALNT11, TOB1, TXNRD2, BLTP1, PGM1, NBEAL2, NIPA1, SPTBN2, SGIP1, ARFGEF2, FOXK1, DPP7, WDR44, ZBTB16, DCHS1, PAPLN, PSG6,
CD44, SORBS2, GAL3ST4, APLN, KLF9, NANOGP8, ATP7B, MSL1, HEXA, TMEM245, USF3, PDE4DIP, SLC9A7, PALS2, TSC22D3, LOX, PGGHG, WDR37, PRB2, DUSP12, GSDME, DSCAM, SUN1, NRCAM, BMP2,
DKK3, RRAS, LOXL2, SEC14L2, PPIC, PDIA6, PSG11, ZSWIM6, FDFT1, ATOSB, PODXL, TNIP1, SLC17A9, TXNDC5, PAPPA, KCTD11, LMNB2, ZNF518A, ALDH3A2, TMEM120B, GGT5, GOLGA8B, ZNF654, CTBS, PGM3,
ARFGAP3, EVC2, HGSNAT, PORCN, ADAMTS18, MICAL2, NRIP1, MAN2C1, ANAPC16, BTN3A1, TNFSF15, EML2, AHNAK, FAM107B, GMFG, ZMYM2, ZNF185, APP, POSTN, FA2H, PGF, KDSR, SCUBE1, MORN4, MMRN2,
TRIM5, PCCA, NPRL2, MAP3K5, WDR26, MLLT6, FN1, SGSM2, NEDD4L, KRT86, IGFBP7, CCS, GSTO1, PEX6, ERFL, ZKSCAN8, PAQR8, ZNF337, SLC7A11, RTL10, FBXO36, CUL9, VEPH1, FAM20B, PCED1A,
ABCA3, NDNF, MAOA, GOLGA8M, BTBD10, DIAPH2, OGA, PRNP, WIPI1, PANK4, KCNG1, ABCA2, TCIRG1, SHANK3, ITGB3, C11orf96, ADAMTS9, MIB2, IL33R, BCL6B, HECA, TBC1D16, TNFRSF21, SLC5A3, KIRREL3,
IL7R, ALDH3B1, CCN2, GAN, CDS2, DGKA, S1PR3, TNFSF11, SEC31A, ADAMTS2, NUCB2, NOP53, C1GALT1C1, BLK, WDR27, CLEC2D, ATP1B1, SLC35E1, SLC26A6, NANOS2, NEK9, MNMIP1, FTH1, VASN, HHIP,
SLFNL1, PPM1A, CERCAM, TVP23B, TMEM214, EFNB1, GPR139, LTBP4, SEMA6D, GID4, ACADVL, DDX17, SQSTM1, LOC102724428, YIPF6, PDCD4, IGFBP5, DEGS2, TYSND1, INHBA, PFKFB3, PACS1, SELENON, P3H1, FAM162A,
ERP44, ADAMTS4, CHST15, STC2, PACC1, ETFA, EIF2AK4, KCNK6, NPEPL1, TMF1, VAT1, MAGI2, ZNF322, AREG, SH3PXD2A, CALCOCO2, DOK7, MOCOS, SOCS4, NBPF14, MCL1, ZNF83, KDM7A, FNDC4, MINAR1,
SRGAP2B, MAGED2, ALS2CL, TPCN1, CTSO, AKR1C2, ZC3HAV1L, ADM, GALNT6, GSTM3, CRYL1, IGF2, GDF15, ENO2, TMTC1, JAG1, DDAH1, GCFC2, PDE2A, STAB1, PRDM5, NLRP1, P2RX5, OTUD4, MKNK2,
CRTAP, RNF152, NECAB3, PHF20, WDR13, HMGCL, BLOC1S3, ZNF160, PPFIA4, SLC17A5, THSD4, EAF1, ZBTB33, NIPAL2, ADAMTSL1, SH3GLB2, AP1G2, SAMD4A, PHF1, TKT, SRPX, NCKAP5, DELE1, ST3GAL4, CYTH3,
PARP4, GNB5, SPINT1, AEBP1, RRM2B, RNF19B, PROCR, TTLL3, KPNA6, MFGE8, GALK1, RUSF1, SLC35H1, TNFRSF10A, MYOF, SLC6A8, ATF3, CBX7, P3H3, SLC16A7, MINK1, SIPA1L3, RAB11FIP5, TMEM132B, LAMB3,
DENND5A, SLC7A14, MACF1, PBXIP1, SLC4A4, CRELD1, HAGHL, ADGRL1, IGFBP6, ORAI1, SLC12A8, DNAJC4, SASH1, ZRANB1, ADCY10, HERC4, PYGL, ZNF451, ZBTB20, ARHGAP23, ADCY7, DNAJC6, P4HTM, S1PR2, DLG1,
WNT2B, CD59, ELL2, TRIM7, SRGN, TFPI, INPP4A, VGF, LXN, SRPX2, PPP3CA, FAM114A1, RARRES1, P4HA1, SCN9A, ENTPD4, CDC42EP2, XPOT, SIPA1L2, SH3RF1, FCGRT, SERINC5, MMRN1, TMBIM1, NAPG,
FGF13, DNAJB9, CARD8, ISYNA1, PTPRJ, KCNE4, PDLIM5, MAP1LC3A, SLC25A37, GLB1, PEBP4, FBXL4, BMP6, PARP16, SLC13A3, NGLY1, KLHL6, MSN, SMAD3, CXorf38, KLF7, EEF1A1, AKR1D1, LPCAT4, TRAM2,
GPRC5A, SQOR, CDH6, MANBA, SLC31A1, RASA4B, RNF24, PHEX, MAST4, ERAP1, SCRN2, ERGIC1, BCL6, ATG16L2, GPR176, EIF2AK1, PDIA4, FHL2, ADGRG6, CDC42EP5, CDC50A, DOCK6, TNXB, KRT7, SORT1,
FYB1, EHD4, PLA2G15, CRISPLD2, NOL3, KMT2A, SLC12A7, OSBPL7, TRIP10, ADAM23, CDNF, HHIPL1, PEAR1, ASIC1, DESI2, CERS2, STPG1, HES2, DCAKD, RALGAPB, MYO5A, RAB3B, CLN8, CPEB2, ASPH,
CERK, PPP1R3E, IFT27, MACIR, TMED3, FAM110A, SHROOM4, E2F7, ADPRHL1, SYT15, SPG11, UBC, FGD5, RSPH3, SENP5, AFAP1L1, FYCO1, CREB3L2, GTF2E1, RAPGEF3, SAMD8, HEYL, CNTNAP3, POU6F1, CTSF,
PTGFRN, CNOT6L, HIPK2, GJD3, ICAM5, ASAP1, EPRS1, FCHSD1, NOTCH4, SESTD1, MYO6, MYO1G, KDELR3, ZC3H6, HTATIP2, S1PR1, GLT8D1, TRIM56, GAA, ENDOD1, ATP9A, DDX3Y, FEM1B, TTBK2, RAP1GAP2,
CDKL1, INTS2, CAPN7, DYRK3, BTAF1, CYBRD1, PDIA3, CSGALNACT2, FBLIM1, GALNT18, CCDC80, ERMP1, NAMPT, RALGPS2, WNK4, ACHE, SEMA4B, MGLL, SLC2A3, MEAK7, OXTR, RNPEPL1, ZNF275, PSG4, ZNF33A,
VPS13D, SPINT2, CMTM4, SHC1, NOTCH2NLB, COPG2, ICA1, PLCG2, PAWR, PRKCD, FKBP1A, TBC1D5, NPR1, TMEM168, PPP1R3B, SPAG4, AMN1, C1QTNF5, PDXDC1, OPRL1, DNAJA4, TMEM42, GAS6, SEC23A, RASSF2,
DENND11, CSNK1E, FAM131A, ZBTB25, LPCAT1, YEATS2, AK5, PURA, ANKRD1, DENND3, DNASE1L1, CCBE1, PTPRN2, KISS1, ANGPT2, MIF4GD, ZKSCAN1, ATAD1, ATP6V0A1, MAPT, CYP26B1, IL15RA, BNIP3L, HEATR5A, CD151,
ARHGAP24, ZNF717, RNF216, EIF5A2, SLC39A9, SCUBE3, FBXL2, CFAP58, CEP290, ERLEC1, MYL12A, RPS6KA2, IKZF2, RCN1, UBL4A, CST1, BCAR3, PDGFB, ALDH1A3, ABI2, USP20, R3HDM2, GBE1, FAHD2B, DNAAF9,
PLK3, IL17D, MAPK8IP3, EEF2, HOMER2, BTN3A3, YBX3, PHGDH, KLHL36, KLHL24, ANKH, ZNF862, ITPKB, RGS10, PCGF5, EPN2, MARCHF2, TSLP, RHBDF1, CLIP4, COL4A5, PHC3, PRDX5, MTSS1, FUT1,
ADA2, SPATA31H1, RGPD1, L3HYPDH, PIGZ, PLK2, YIF1B, PPP2R2C, COG6, MFF, HACE1, BCAM, IL33, STXBP1, KDELR1, HIVEP2, ZBED4, ST3GAL3, FCHSD2, ITPR2, CRMP1, ZDBF2, ZFYVE9, AP5B1, CLSTN2,
TRPC4, SLC50A1, MAMDC2, MMP14, APLP2, CERS1, TNFSF18, PTGR1, GCLC, NXNL2, UBA7, PCDH10, TMEM8B, GADD45A, TBC1D2, EPHA2, GLIS2, NUCB1, NKAIN2, BAX, CEP170, THBD, ZNF805, MYO1E, STOM,
TXNDC12, B3GALT2, LOXL4, GARNL3, GPR107, WBP2, ALDOC, LENG8, FTL, DNAH1, DERL3, CAPRIN2, TTC7B, ZBTB4, ARHGEF12, CBL, CDH13, ARL10, SSTR1, ACOT13, SPAG9, ZNF382, SRGAP2, MELTF, LETMD1,
SERPING1, IL13RA1, TOB2, TM6SF1, CHRM2, ARHGAP4, SACK1G, DBNDD1, OPHN1, CDH8, LYNX1, ITPKC, CYP2E1, HSD3B2, KIF3C, RPL12, ELK4, EFS, UGCG, ACOT8, CLCC1, MTSS2, SP6, CMBL, ERO1B,
SEC14L1, GPC1, MXRA7, SYNGR2, HLTF, PTK2, SPG7, GPX3, MYO15B, NT5M, ZFC3H1, ADAT2, PALMD, PLAT, ARRDC2, SFTPA2, GALNT3, NINJ1, RNF115, DDHD1, SKIC3, HEG1, TRIM22, TSPYL2, PLPP5,
TMEM63A, WWC2, NDEL1

Down-regulated or lower (305):
PCDH12, XRCC5, TELO2, EIF4G2, ABCC5, CDC6, CEP41, MXRA8, TMPO, TRA2B, UBASH3B, LTBP1, SRSF3, PSMD11, CTNNB1, GAP43, SERBP1, SNX3, KDR, TONSL, TNFRSF19, ELP6, KHSRP, NEK2, RRM1,
ANLN, LAMTOR1, MPRIP, GINS2, NCAPH2, RAD23B, PPP1CA, GTSE1, SFRP1, TCF19, GDAP1, ZNF618, LMNB1, SDC3, CCDC18, PCDH18, CCNB2, VCL, COMMD4, HIVEP3, MSANTD3, CCNA2, NOC4L, DYNC2I2, TIMELESS,
SLC25A15, PGP, MCM5, RAVER1, AURKB, SIRPA, SEMA3A, HNRNPH1, ZNF608, SF3B5, MORC2, DNAJC11, RANBP1, TROAP, TP53, GJD3, AP2S1, RANGAP1, DTL, RCAN1, TPX2, WDR76, PAQR4, ANKRD31, PTMA,
FAM168B, TOP2A, DIRAS3, SHCBP1, NES, TUBB, NRK, HNRNPU, FABP5, ESYT1, DDX56, RRM2, ASF1B, SPATA13, MB21D2, NASP, SIVA1, DPYSL3, UBE2E3, PTN, SRSF6, PROC, TNNC1, YWHAQ, FBN1,
SMARCD1, PSMD9, APOBEC3B, MYLK, IPO4, HNRNPUL1, RFC3, TAGLN2, KIF15, CDCA5, ARPC4-TTLL3, DPYSL2, CDC20, SLC19A1, PBK, DHX9, RPSA, MKI67, LRRC17, MELK, AUNIP, RPN2, TEAD2, H2AX, PBX1,
CENPO, SMPD4, NXT2, FOXM1, AMDHD2, PCOLCE, ARHGEF17, TUBA1A, SF3B4, NCAPH, STK39, HNRNPM, CENPF, HRNR, PRRX1, CCT2, MCM4, PDGFRA, PSME3, NAGPA, PRPF4, SYNCRIP, NEO1, FOSL2, CDK2AP1,
ERCC6L, WLS, CMTR1, EHMT2, SFPQ, CCDC59, FBXO5, PARP1, SACK1D, PGAM4, MCM10, BRK1, GLYR1, RBM12, GLT8D2, RBM3, ATXN7L3, KIRREL1, BIRC5, SNX5, NCAPD2, PRDM1, ACP2, PAICS, DENND2B,
TOP1, XXYLT1, CDK12, SRSF2, NCAPG, DDX46, PRR29, CCDC57, XYLT1, M6PR, DLGAP5, SKA3, UBP1, CIP2A, CMTM3, COPS3, IGF2R, HMMR, C9orf85, ACE, MYH10, TTYH3, SLC25A3, TRPA1, UHRF1,
HMGN2, MAP4K1, SF1, SNRNP25, MARCKSL1, MAGEF1, SKA2, PEG10, FEN1, CEP89, PHF19, LRRC32, CKAP2L, ZNF703, FOXD1, TRIP13, SEPHS1, CDC25A, SLC4A2, EIF5AL1, PLAU, SET, SHROOM2, TSPYL5, OLFML3,
SDF2, TYMS, CCNB1, RNF40, MEX3A, URB2, MLH1, CDCA2, HIRA, TACC3, SPDL1, KPNA2, EZH2, SRSF1, SYT12, CYB561A3, ZWINT, RBBP8, CDK4, ASRGL1, DDX39B, DNMT1, TOPBP1, TARS1, GBA1,
FAM124B, HNRNPDL, EID1, DOCK9, SMC3, NOL11, FABP4, PAFAH1B3, GSTCD, PLK1, SPC25, DHDDS, RFC4, HSPB1, HMGB3, CDCA8, TOMM40, PTPRA, CPSF7, TMEM237, NDST1, A2M, SKA1, SLC20A1, POLD1,
EEF1E1, NTSR1, CAVIN3, KPNB1, URM1, EPHB2, FOXP1, MYO18A, MECOM, EXOSC2, MRPL15, AURKA, OSR1, COL1A1, UBE2T, CENPU, KHDRBS1, STMN1, GIMAP6, GIMAP8, RAB33B, STEAP1, ANP32E, GLI2, GAS2L3,
NECTIN1, RACGAP1, PTBP1, PEBP1, POLE3

Set: GSE233679 14 V 0 NICOTINAMIDE HUMAN
Study: GSE233679
